Gene list: K562 DROXINOSTAT 100NM 24H
Species: Homo sapiens
Database: Enrichr library Sciplex Drug Perturbation Signatures 2025
Set type: genes differentially expressed after treatment with a drug or compound
Resource: https://jaspar.elixir.no/

Up-regulated or higher (499):
B3GAT3, BMP2K, ANAPC16, TIPARP, HBS1L, SF1, SH3GL3, JMY, SIKE1, NCOR2, MAP3K7, SERBP1, MBD5, CAMKMT, PRDM10, HERC4, ZNF804B, INTS9, NUP62, TTC17, LYPLA1, WBP1L, COPS3, AK1, ELF2,
CRPPA, BAZ1B, MAGT1, SRSF11, RAD23A, MAP7, UBE2Q2, FASN, MTPAP, SOX5, DNPEP, MEF2A, CHST11, KIAA0232, PRRC1, DYRK1A, XPO4, MIA3, WASF2, ANTXR2, RANBP9, CHD4, DDX18, WWP2, ZFR,
SART3, PLEKHA5, VWDE, UPF2, CWC27, IL20RB, CTSC, PRKD2, COG8, SCG3, NDC1, RPS2, RPS17, CDC27, ST6GALNAC1, ASPM, HSP90AB1, TRIM28, UBC, SLC2A3, NUDT3, GANAB, USP48, MIDEAS, DKC1,
MLLT6, PLCB1, AMBRA1, NCOA4, DEK, CHSY1, NPRL3, CCSER2, DENND1B, SRGAP2, YWHAQ, KIF13B, SEC61B, KMT2B, MYCBP2, PPP2R5C, WSB1, PTGES2, EXO1, PCM1, SQLE, LAMP1, RPL5, GOLGA2, PDHX,
FAM120B, FARS2, SORCS1, KAZN, TFB1M, HIVEP3, HDLBP, NBEAL1, TOP2B, ZNF397, GABRG3, SF3B1, SDAD1, POU6F2, ICA1, SHPRH, GATAD2B, HS3ST3A1, THOC2, RANBP2, SMARCAD1, FARP2, POTEF, ARB2A, RPLP1,
ECT2, ARHGAP24, GNAQ, BIRC6, ATG10, SBF2, FOXRED1, PTPRB, UBE4A, STX12, LIN52, RCSD1, SYCP2L, RHAG, UBXN4, CTSH, PHIP, TTC14, CYRIB, ZC3H18, MFSD8, MAP2K5, IQGAP2, EIF5, WDHD1,
GMPS, CKAP5, UBE2J2, WDR46, STAT5B, LUC7L, DNAJC8, CIZ1, NFRKB, ZNF451, PCBD2, TRIP12, GALNT5, ESRRB, KDM5B, ORAI2, LAS1L, PAN3, ZNF367, ACD, MED23, MCM8, FLOT1, MGAT5, SCAF1,
RPS27A, USP7, PTH2R, CEP295, U2SURP, RAD23B, UBR5, FANCL, ARL15, ATE1, FBXO17, MMAB, RAD51B, NCAPG2, ABCC4, APRT, SMARCC1, CMIP, MACROH2A1, GALK2, PRAME, PICALM, KMT5A, LRIF1, CDYL,
KIF13A, CCM2, ABO, HDAC2, NUP155, ESYT1, RAB10, KNL1, UBR3, TUT7, ACER3, STXBP3, RICTOR, CASP8AP2, INTS13, RPSA, FOXJ3, DNAJC1, INO80, RHBDD1, MARK3, SMYD3, RSBN1, CACYBP, FAF1,
ZC3H14, TLK1, BLMH, MAP3K1, SLC25A43, CEP290, PA2G4, RPL13A, PI4KA, MARCHF8, LAPTM4B, MICU1, CALR, NFIA, SEC24B, TTI1, CEP170, H2AX, XPO7, INVS, RSRP1, PES1, TADA3, EXOSC6, CMSS1,
PTBP2, CLTC, CENPP, HNRNPM, EIF4G1, ERC1, SENP7, SLC35F5, PPIP5K2, FAM78A, ZKSCAN1, ZNF146, RO60, ZNF675, PRDX5, INTS2, NMU, PDIA4, CTNNAL1, NFATC3, RCOR3, GTF3C5, HEATR5B, RBBP6, CCDC57,
RPS24, ZC3H13, LMNA, CENPF, PEAK1, SFTPA2, HSPA4, COPA, HMGA1, KIF4A, DOCK2, SRPK2, GTPBP4, TYW1B, STING1, MSI2, EMSY, KRT18, PITRM1, PHF19, PPP1R12B, CAMSAP1, PPIB, TGFB1, CENPE,
GOLPH3L, TMEM131, NVL, EIF3G, ABHD2, OGA, ZFPM2, SRSF4, PIK3R4, P2RX1, ZNF562, SPC24, CLNS1A, ZFC3H1, SUMO2, ADAM17, PTMA, CLSPN, PTPRF, INSIG1, ATP1B3, CDK5RAP2, PSMB2, WAC, RAB1A,
FNBP1, ANP32B, MAP4K3, TTC27, ST7L, TTF2, SAP130, METTL15, SNRNP200, TMEM41A, SNX4, KATNIP, ADAT1, DCAF6, ARID1A, EPRS1, SPATS2L, DIAPH1, MECOM, SPTA1, UBTF, ARFIP1, HNRNPA1, SREBF2, LOC112694756,
CNTNAP2, CD46, DCP2, KAT6A, CUL2, SPCS2, WDR33, ACTN4, SIK2, WDPCP, LARP1, PIAS1, YWHAG, ASCC3, SNX29, FOXP1, MSN, ROCK1, ITPR1, PPP1R12A, YDJC, IQCE, CENPK, ATM, HUWE1,
MYO1D, RHOH, BIRC5, UBE2R2, QPRT, SLC38A2, MSH6, TMEM131L, DBF4B, ARHGAP21, TLN1, MARCKSL1, FAM193A, SLC25A37, DDX46, ENSA, SLC38A1, SF3B3, PRDX1, SLC4A2, PRELID2, RPS6KC1, PCNT, DYNC1H1, RBBP4,
E2F3, RNF121, KPNA3, ADGRV1, CNOT4, CHEK1, SRRM2, MED15, RPS25, WDR20, TNFRSF1A, ANO10, RPL27A, METAP1, COP1, BCL2L13, TAF1, GPD2, LEPROT, FANCA, HNRNPU, PER2, FBXL17, CMTR1, SLC25A5,
ZMYM4, STXBP5, TAF3, STIP1, PHKB, EEF1A1, AKAP9, CMC4, POLG2, PPIG, VCL, BRAF, VPS52, SPATS2, RIPK1, POLR1A, SKIC3, CFAP161, ALDH1A2, NRG4, ESF1, DIAPH3, ATP6V0D1, GPBP1L1, RDX,
P4HA1, TENT4B, KCNT2, IL1R1, ADGRB3, ST6GAL1, SPTLC1, PBRM1, CDCP1, NOP56, EHMT1, PRKACB, DAPK1, MED4, UNK, FLNC, UBE2G1, GAPDH, AHI1, ZMYND8, ARFGAP3, PIK3CG, CEP250, YARS1, ARHGAP35,
TXNDC11, ZNF106, UQCRH, RHOA, SLC25A13, RNF213, PDLIM5, SELENOI, MIS18BP1, SPG7, RPL3, NUCB2, ATP5F1B, NUP98, PARD3B, EZR, ARID3B, PTPN12, SUPT3H, RPS23, GPATCH2L, EIF4B, SMIM44, FAM13A

Down-regulated or lower (500):
ABCA7, ABCB8, ABCC5, ABHD12, ABHD3, ABL1, ABL2, ACBD6, ADGRE2, ADGRE5, ADIPOR2, ADNP, AFF4, AGO3, AHCYL2, AIG1, AKAP10, AKIRIN1, ALKBH5, ANK1, ANKRD11, ANKRD13C, ANKRD28, ANP32A, AP3B1,
APOC1, ARFGEF1, ARID1B, ARL6IP6, ASAP1, ASF1B, ASH1L, ATF7IP2, ATG7, ATP2A2, ATP6V0E1, ATRX, ATXN2, AVL9, B4GALT5, BAZ1A, BAZ2B, BCL2L1, BCL2L12, BDP1, BICRAL, BLTP3A, BPTF, BRD3, BRI3BP,
BZW2, CAB39, CALN1, CAMK2G, CAPZB, CARD11, CATSPER2, CC2D1A, CCAR1, CCDC12, CCDC66, CCDC88A, CCNI, CCT6A, CD2AP, CD99L2, CDC123, CDC42BPA, CDC73, CELF1, CEMIP2, CEP128, CEP152, CEP192, CEP350,
CEP83, CFLAR, CHD9, CHST12, CIAO1, CLINT1, CLIP1, CMPK1, CNKSR3, CNOT1, CNST, COG5, CPSF1, CPSF2, CRADD, CREB1, CREBBP, CRLF3, CSE1L, CSNK2A2, CTCFL, CTSB, CUL5, CUX1, DARS1,
DAZAP1, DCAF10, DDIT4, DDX52, DEAF1, DENND4A, DGCR2, DIDO1, DLG1, DLG5, DMWD, DNA2, DNAH14, DNAJC10, DNAJC9, DNM2, DOCK8, DPM1, ECPAS, ECSIT, EFCAB14, EIF2AK1, EIF2AK2, EIF2B3, EIF3B,
EIF3H, EIF4G3, ELAVL1, ELL, ELL2, ELOF1, ELOVL5, ELOVL6, ENO1, ERCC8, ETV6, EVI5, EXOC2, EXOC4, FAM168B, FAM178B, FAM184A, FAM222B, FASTKD1, FBXO11, FBXO22, FBXO46, FBXO9, FDPS, FGF13,
FLNB, FRS2, FTH1, FZR1, GABPB2, GALNT15, GAN, GART, GATA1, GCLC, GDI2, GIGYF2, GLG1, GLUL, GLYR1, GNPDA1, GORASP2, GPC5, GPHN, GPR107, GRAMD1A, GRB10, GRB2, GSPT1, GTF3C2,
GULP1, HBE1, HBG1, HBG2, HDAC1, HDAC8, HERC1, HLA-E, HLTF, HM13, HMGCR, HNRNPLL, HOOK2, HS2ST1, HSPG2, IARS2, IGF2BP1, ILRUN, IMMP2L, IMMT, INTS6, INTS8, IPMK, IPO7, IQGAP1,
ITCH, JAK1, JARID2, JMJD1C, KANSL1, KCMF1, KCTD20, KDM1A, KDM3B, KDM5A, KHDC1, KMT2A, KMT5B, KRIT1, KRTAP11-1, LAMP2, LARS1, LDHD, LIAS, LIN28B, LMO2, LNPK, LRPPRC, LRRFIP2, LSM12,
LTBP4, LUZP1, MACO1, MADD, MAN1A1, MAP1B, MAP2K1, MAP3K20, MAP4K4, MAPK1, MARCHF3, MARCHF6, MBNL2, MCM7, MCPH1, MDN1, MED13, MED13L, MED14, MEF2C, MICAL3, MICU2, MITF, MKI67, MON2,
MPC1, MPHOSPH9, MRPL13, MRPL3, MRRF, MRTFA, MTCH2, MTCL2, MUSK, MVD, MYO16, MYO9B, NAA40, NALF1, NAV1, NBAS, NCBP1, NCK1, NCOA3, NDUFS1, NEDD4, NF1, NFAT5, NFATC2, NFE2L2,
NIN, NIPA1, NKTR, NMT1, NOL9, NPLOC4, NPR2, NR3C1, NRIP1, NSD1, NSD3, NT5DC1, NUDT5, NUP210, NUP214, OGDH, OSBP, OSBPL3, P4HB, PABPC1, PACS1, PARK7, PARVB, PCBP2, PCDH9,
PCYT1A, PDIA3, PDSS2, PELI1, PHC3, PIBF1, PITHD1, PITX1, PJA2, PKN1, PLA2G12A, POFUT3, POGZ, POLA1, POLA2, PPHLN1, PPIL2, PPM1G, PPM1H, PPP1R9B, PPP2R5A, PPP6R2, PRKAA1, PRKCA, PRKCSH,
PSMD2, PSME4, PSPC1, PTDSS1, PTP4A2, PTPRJ, PTPRS, QKI, RAB11FIP3, RAB27B, RABEPK, RALY, RAP1A, RAP1B, RERE, REV3L, RFX2, RHCE, RHOBTB3, RIPOR3, RLF, RNF130, RNF138, RNF168, RNF217,
ROCK2, RORA, RPL11, RPL18, RPL27, RPL30, RPL31, RPL34, RPL6, RPL8, RPLP0, RPLP2, RPRD1A, RPS5, RREB1, RSF1, RTN3, RTN4, RYBP, SAE1, SAMSN1, SATB2, SBNO1, SCAF11, SCAF4,
SCAI, SCARB1, SCLT1, SCMH1, SCYL2, SEMA4B, SENP5, SERINC3, SERPINA2, SETD5, SFXN1, SGMS1, SH2B3, SINHCAF, SKI, SLC16A1, SLC20A2, SLC25A21, SLC25A33, SLC2A1, SLC39A11, SLC7A11, SLTM, SMAD5, SMAP1,
SMARCA4, SMCHD1, SMPD4, SND1, SNX3, SNX9, SON, SPG11, SPRED1, SSBP2, SSR1, SSR3, ST3GAL2, ST8SIA6, STAG2, STAT3, STIM1, STK24, STON2, STRBP, STRN3, STYX, SUGP2, TAOK3, TBCK,
TBL1X, TCF7L2, TENT2, TET1, TET3, TFDP2, TFPI, TFRC, TIMP1, TM2D1, TMEM168, TMEM217, TMEM50B, TMEM65, TMEM87A, TMF1, TNIK, TNRC6B, TOM1L1, TRAPPC10, TRAPPC8, TRIM24, TRIM37, TSPAN14, TTC19,
TTC7B, TUG1, TXNRD2, TYW1, UBA6, UBAP2, UBAP2L, UBE2B, UBE2E1, UBE2K, UBE2Z, UBE3D, UBP1, UBXN2A, UFD1, USP15, USP32, USP34, USP6NL, VCP, VKORC1L1, VPS13D, VPS28, VPS54, WARS1,
WDR26, WDR43, WDR44, WDR45, WTAP, WWOX, XRCC5, XYLB, YES1, YIPF6, ZC3H15, ZC3H7B, ZCCHC7, ZDHHC14, ZDHHC5, ZDHHC9, ZEB2, ZFPM1, ZMPSTE24, ZNF445, ZNF644, ZNF782, ZNF83, ZNRF3, ZSCAN5A
